Organism: Homo sapiens
Source: Enrichr library LINCS L1000 Chem Pert
Set type: genes differentially expressed after treatment with a drug or compound
Resource: https://clue.io/

Up-regulated or higher (243):
COIL, MPP3, NPRL3, TM4SF1, ITGB1BP1, PPIA, FOXC2, H2BC8, LHX1, C1QA, C5, IGHM, ITGA7, UGCG, IQCH, HUS1, TFAP2A, DYSF, TMPRSS3, ABI2, SPAG7, COPS7B, KHDRBS3, RPA1, ALDH4A1,
INKA2, SOS2, EI24, NSDHL, ZNF512B, IGFBP1, PRAMEF11, ZNHIT6, OPRPN, SYTL2, IL12A, ZNHIT3, H2BC4, HSPH1, DNASE1L2, HNF4G, PRY, DVL1, P4HA2, PIH1D1, HSPG2, MTCL1, RASGRP2, PPFIBP2, NPR2,
CRYGB, YRDC, ZNHIT2, LAMA1, PPP2R3B, CBFA2T2, KAT7, NEU2, ERO1A, IL1R1, KCNA5, ABR, SMYD3, LOX, PHGDH, INTS9, CHD8, ARHGAP33, PCNA, NR4A2, GAPDH, TCP10L3, TGFB2, ZNF586, ITPR1,
ZNF407, REEP5, BATF, TM9SF1, PPP1R14B, REEP4, AKR1B1, COPZ2, NPTX1, APOOL, DYRK2, KCNQ2, IGHMBP2, ATXN2L, ODR4, TLR5, DNMT1, KCNA3, OLFML2B, MARS1, EN1, MYCBP, ZNF492, WFDC8, ADAMTS7,
KCNJ16, CD44, PKLR, NABP1, C1orf116, BSPRY, ATP6V0A1, PNP, IPO7, TRAM2, MLEC, TOX4, PSTPIP2, ZFAND5, ELF5, REG1CP, ADCK2, LAP3, PTPN21, PGGT1B, ZNF783, TM2D3, AKAP9, RTN3, PLCB3,
ZNF362, TBC1D1, ATXN1, ID4, ZNF79, FN1, ALG12, IL6ST, LMX1B, ATP6V0A2, AKAP8L, HSP90B1, BCL7C, CDC16, PSG3, DMWD, GJB3, ARHGAP35, CACNA1I, ZNF33B, IDH3B, TAF1A, OTOF, TXNRD1, PPP1CA,
OGT, MAB21L1, ALDH3A2, PRRC2A, NPEPL1, GTF2E2, OR7A5, IL27RA, RASL12, CCDC30, CCND2, LAMP2, YME1L1, MFNG, FNBP1, PAGR1, NREP, AP2S1, JPT2, HOMER2, NPTN, IVD, RELB, KRT4, UBQLN2,
CEP104, RBFOX1, STUM, AFF1, MSX1, RAD50, NQO2, HACL2, NPY, CALU, ACD, PCLAF, TCP10L, CCR9, AURKA, KCND3, ATP5MJ, SMNDC1, IL16, PTK2B, ARSD, DCSTAMP, ITPK1, GRM1, EPS8L1,
KIF18B, MCTP1, PROM1, DICER1, RFC5, MAPK1IP1L, ITGA2B, BTF3P11, MAP4K1, HUNK, RREB1, NPR3, PTMA, BRD3OS, CALHM2, CTBP2, SLC29A1, MRM1, AOX1, NRIP3, IBTK, NPHP4, DDX31, NPR1, SLC27A3,
MARF1, ATP1B1, NOX4, VAMP4, ABCD3, SZRD1, TSKU, ANKRD10, IFI44L, VEGFB, DNAH6, TNFRSF9, PRPF18, TMEM156, PTPRF, MAU2, HSPA1L, CLCNKB

Down-regulated or lower (151):
ABHD5, ACAT1, ADAM22, ADCY2, ADO, AFM, AHNAK, AKAP9, AKT3, ALDH7A1, ALDOB, ANKRD12, AP4E1, APOB, AQP1, ARFRP1, ARHGAP15, ARHGEF2, ASAP3, ASF1B, ATAT1, ATF7IP, ATG12, ATP13A3, ATP5MJ,
ATP6V1D, ATXN7L1, BABAM2, BCAT1, BCR, BFAR, BGN, BIRC2, BLOC1S1, BTF3, BUB1, CACYBP, CALM1, CALM3, CASKIN2, CBX1, CCDC33, CCN2, CD6, CD69, CD81, CD86, CDC14B, CDC34, CEACAM5,
CEBPE, CENPM, CENPN, CEP83, CEP97, CHD3, CHD4, CIAO1, CIB2, CLDN7, CMAHP, COL1A1, COL4A6, COPB2, CPNE1, CPNE6, CPS1, CPS1-IT1, CREB1, CREBBP, CRYAB, CSNK2A1, CSPG4, CTNND1, CTSE,
CYP17A1, CYP19A1, DAG1, DAXX, DCAF8, DENND1C, DEPDC5, DHRS2, DIAPH1, DLK2, DNAH3, DNAJB5, DOT1L, DSCR4, EBP, EDNRB, EIF2D, EMP1, ERAP1, ETS2, EVA1B, FAM114A2, FAM3A, FLNA, FLT1,
FOXG1, FXR1, GAA, GADD45A, GAP43, GAPDH, GCAT, GEMIN4, GHR, GNAT1, GPD1, H2BC8, HADH, HADHB, HDGFL3, HDLBP, HES1, HESX1, HHEX, HLA-DPA1, HLA-DRA, HOXA2, HSD17B12, IL6, ITGAE,
JMJD6, JUN, KDSR, KIF14, LST1, MEF2C, MIR9-1HG, NISCH, NTRK2, OXSM, PLA2G15, PPP1R17, PSMA7, PSMG1, PUM2, RAB11FIP2, RADX, REX1BD, RFX5, SESN1, SPR, SUGCT, TMCO1, TNFRSF4, TSPAN3,
ZNF451

Gene list: CPC006 A375 24H-manumycin a-10.0
